Gene set: CRCGN014_HEPG2_3H:B15
Species: Homo sapiens
Database: Harmonizome dataset Carcinogenome Chemical Perturbation Carcinogenicity Signatures
Description: 4,4'-oxydianiline 40.4 um perturbation at 3 h in HEPG2 (Carcinogenome)
Set type: small molecule perturbation
Association: gene-small molecule perturbation associations by differential expression of gene following small molecule perturbation
Measurement: gene expression by L1000 assay

Increased expression (24):
- ABCC5 (ATP binding cassette subfamily C member 5)
- GSTZ1 (glutathione S-transferase zeta 1)
- MAP7 (microtubule associated protein 7)
- UBQLN2 (ubiquilin 2)
- CBR3 (carbonyl reductase 3)
- CSK (C-terminal Src kinase)
- ADGRE5 (adhesion G protein-coupled receptor E5)
- KIF20A (kinesin family member 20A)
- SRC (SRC proto-oncogene, non-receptor tyrosine kinase)
- KLHL9 (kelch like family member 9)
- STXBP2 (syntaxin binding protein 2)
- GPER1 (G protein-coupled estrogen receptor 1)
- NUDT9 (nudix hydrolase 9)
- BACE2 (beta-secretase 2)
- PNKP (polynucleotide kinase 3'-phosphatase)
- P4HTM (prolyl 4-hydroxylase, transmembrane)
- ANO1 (anoctamin 1)
- TBP (TATA-box binding protein)
- STIMATE (STIM activating enhancer)
- IKBKE (inhibitor of nuclear factor kappa B kinase subunit epsilon)
- MEST (mesoderm specific transcript)
- RRS1 (regulator of ribosome synthesis 1)
- EPHB2 (EPH receptor B2)
- MLLT3 (MLLT3 super elongation complex subunit)

Decreased expression (28):
- CCNB2 (cyclin B2)
- IARS2 (isoleucyl-tRNA synthetase 2, mitochondrial)
- COG7 (component of oligomeric golgi complex 7)
- COG2 (component of oligomeric golgi complex 2)
- CCDC86 (coiled-coil domain containing 86)
- PRPF4 (pre-mRNA splicing tri-snRNP complex factor PRPF4)
- CCNB1 (cyclin B1)
- AZGP1 (alpha-2-glycoprotein 1, zinc-binding)
- IDH1 (isocitrate dehydrogenase (NADP(+)) 1)
- DNAJC15 (DnaJ heat shock protein family (Hsp40) member C15)
- HLA-DMA (major histocompatibility complex, class II, DM alpha)
- NRIP1 (nuclear receptor interacting protein 1)
- TLR4 (toll like receptor 4)
- PCNA (proliferating cell nuclear antigen)
- CNDP2 (carnosine dipeptidase 2)
- CA3 (carbonic anhydrase 3)
- SPAM1 (sperm adhesion molecule 1)
- TXNDC9 (thioredoxin domain containing 9)
- MYH1 (myosin heavy chain 1)
- ANKRD2 (ankyrin repeat domain 2)
- NDE1 (nudE neurodevelopment protein 1)
- ST6GALNAC2 (ST6 N-acetylgalactosaminide alpha-2,6-sialyltransferase 2)
- BIRC2 (baculoviral IAP repeat containing 2)
- PLEKHJ1 (pleckstrin homology domain containing J1)
- NT5DC2 (5'-nucleotidase domain containing 2)
- EDEM1 (ER degradation enhancing alpha-mannosidase like protein 1)
- MRTFB (myocardin related transcription factor B)
- TGFB2 (transforming growth factor beta 2)
